PRKCZ KO MOUSE GSE29145 SAMPLE 1241
Mus musculus, KEA3, kinase perturbations GEO library

Content: genes that change after a single kinase is perturbed (GEO study)

Genes (223):
1110004F10Rik, 1200015M12Rik, 1200016E24RIK, 2310002L09Rik, 2310030G06Rik, 2610005L07Rik, 2700079J08Rik, 2900052N01Rik, 3110021A11Rik, 3930401B19Rik, 6720475J19Rik, 6820431F20Rik, A930018M24Rik, Adam8, Adamts1, Adgrl4, Ahcyl1, AI314180, Amd1, Angpt1, Ank, Ap3m1, Arcn1, Asb11, Asb14,
Asb15, Atl2, Azin1, Batf3, BC048679, Ca4, Cacnb2, Calhm4, Camp, Ccl8, Ccl9, Ccnb1ip1, Ccng1, Ccrl2, Cd209g, Cd74, Cenpf, Cish, Cldn5, Clic5, Coq7, Ctnnal1, D7Wsu130e, Dapk2, Dbt,
Dctn5, Dgat2, Dhrs4, Dnajb1, Dnajc7, Dnm1l, Drc8, Dsg2, Dsp, Dusp18, E430024C06RIK, Ear12, Edn3, Ednra, Eif4g1, Emcn, Enpp5, Fbp2, Fbxw8, Fetub, Fgf13, Fv1, G0s2, Gata4, Gbp6,
Glo1, Sap18b, Gm2223, Ncoa4-ps, Gorasp2, Gpam, Gpbp1, Gpcpd1, Gpr22, Gsdme, H2-Aa, H2-Ab1, H2-Eb1, H2-Q7, H2bc13, H3c2, H4c8, Hadh, Hccs, Hcn1, Herpud1, Hipk3, H2ac18, H3c15, Hmox1,
Homer1, Hoxc9, Hsd11b1, Hsp90b1, Hspa1b, Hspb7, Hspe1, Ier3, Igsf23, Inka2, Isca1, Jak1, Kitl, Klk1b26, Kpna1, Kpna3, Krt33b, Lin7c, Lman1, LOC100045796, LOC100504837, LOC100505088, Lpcat3, Lrtm1, Lypla1,
Mfap5, Mgl2, Mir142, Mmp3, Mpi, Mr1, Msrb3, Mt2, Mtmr1, Myh6, Myot, Naaladl1, Nampt, Nebl, Nedd1, Nedd4, Noct, Npc1, Ear2, Nr3c1, Obscn, Ogfr, P2ry1, P4ha1, Pdha1,
Pdk4, Pex10, Pirt, Pkn2, Pnp2, Ppp1r3b, Ppp1r3c, Ppp2r3a, Pramel12, Prepl, Prg4, Prmt1, Psap, Psma7, Ptprg, Pygo1, Qpct, Rab18, Rab7, Retnla, Rmnd5a, Rnase2a, Rnf14, Rpl14-ps1, Rsrp1,
Scand1, Scn5a, Sel1l, Sema4c, Serinc1, Serpina3g, Serpina3n, Sgcg, Slc12a7, Slc22a5, Slc25a18, Slc25a34, Slc39a14, Slmap, Sorbs1, Spp1, Sqstm1, Sra1, Srsf2, Stat5a, Stom, Tacc2, Tbx20, Tcea1, Tcl1b3,
Tfrc, Tgoln1, Tgoln2, Timp1, Timp3, Tmem144, Tmem47, Tnfrsf23, Top2b, Trak2, Trappc3, Tug1, Twsg1, Txlnb, Ube2g2, Upk3a, Usb1, Vcl, Vegfa, Vps35, Yipf7, Zcchc3, Zfp106
